TCS-2002
Homo sapiens, Harmonizome dataset LINCS L1000 CMAP Chemical Perturbation Consensus Signatures

Set type: small molecule perturbation
Association: gene-small molecule associations by differential expression of gene following small molecule perturbation
Measurement: gene expression by L1000 assay

Increased expression (1):
- MAP7 (microtubule associated protein 7)

Decreased expression (1):
- MT2A (metallothionein 2A)
